Gene set: BRD-K30351863_NCGC00185090-03_HT29_6.0_h_10.0_um
Species: Homo sapiens
Database: Harmonizome dataset LINCS L1000 CMAP Signatures of Differentially Expressed Genes for Small Molecules
Set type: small molecule perturbation
Association: gene-small molecule associations by differential expression of gene following small molecule perturbation
Measurement: gene expression by L1000 assay

Increased expression (22):
EDEM1, FBLN2, EIF1AY, IFI27, GPX3, 1060P11.3, GADD45B, QKI, CITED2, ANKRD10, CLDN10, SERPINA5, WDTC1, CD99, FERMT2, BAG3, RPS4Y1, DDX3Y, COL4A5, FGG, HSDL2, GATA2

Decreased expression (30):
BOP1 RPL10 ANPEP PDE4B MYC RANBP2 PHLDA1 EIF1AX MLPH PTGS2 SRSF2 RPL37A OLFM4 GABPB1 SFRP1 MCL1 FHL2 CCND1 DST FCGBP MSLN CCDC85B RGS1 GPR183 CD200
TLCD3A DOCK10 UCK2 FAS KRT15
